# amiprilose-4119

Organism: Homo sapiens
Source: Harmonizome dataset CMAP Signatures of Differentially Expressed Genes for Small Molecules
Set type: small molecule perturbation
Association: gene-small molecule associations by differential expression of gene following small molecule perturbation
Measurement: gene expression by microarray

Increased expression (99):
- GK3 (glycerol kinase 3)
- ADAP2 (ArfGAP with dual PH domains 2)
- EFCAB11 (EF-hand calcium binding domain 11)
- SH3BP2 (SH3 domain binding protein 2)
- CARD10 (caspase recruitment domain family member 10)
- PPARD (peroxisome proliferator activated receptor delta)
- RIF1 (replication timing regulatory factor 1)
- CARD14 (caspase recruitment domain family member 14)
- HPX (hemopexin)
- GAD1 (glutamate decarboxylase 1)
- MPL (MPL proto-oncogene, thrombopoietin receptor)
- CLDN17 (claudin 17)
- RNF126P1 (ring finger protein 126 pseudogene 1)
- COL5A1 (collagen type V alpha 1 chain)
- ZNF551 (zinc finger protein 551)
- LY6G6C (lymphocyte antigen 6 family member G6C)
- SLC7A2 (solute carrier family 7 member 2)
- BTBD8 (BTB domain containing 8)
- ZMAT4 (zinc finger matrin-type 4)
- TSC22D2 (TSC22 domain family member 2)
- ZFP64 (ZFP64 zinc finger protein)
- PIK3IP1 (phosphoinositide-3-kinase interacting protein 1)
- GAB1 (GRB2 associated binding protein 1)
- C4BPA (complement component 4 binding protein alpha)
- LIMD1 (LIM domain containing 1)
- SH3GL3 (SH3 domain containing GRB2 like 3, endophilin A3)
- DEPDC5 (DEP domain containing 5, GATOR1 subcomplex subunit)
- DIAPH2-AS1 (DIAPH2 antisense RNA 1)
- ZC2HC1C (zinc finger C2HC-type containing 1C)
- PAK4 (p21 (RAC1) activated kinase 4)
- GABBR2 (gamma-aminobutyric acid type B receptor subunit 2)
- DHRS7 (dehydrogenase/reductase 7)
- GPR143 (G protein-coupled receptor 143)
- PLEK (pleckstrin)
- TNN (tenascin N)
- PLCD1 (phospholipase C delta 1)
- CAMK1 (calcium/calmodulin dependent protein kinase I)
- CR1 (complement C3b/C4b receptor 1 (Knops blood group))
- LOC729164
- INHBA (inhibin subunit beta A)
- USP46 (ubiquitin specific peptidase 46)
- ZNF639 (zinc finger protein 639)
- C5AR2 (complement C5a receptor 2)
- SEMA5A (semaphorin 5A)
- AFF3 (ALF transcription elongation factor 3)
- PDE5A (phosphodiesterase 5A)
- GRM7 (glutamate metabotropic receptor 7)
- CRTC1 (CREB regulated transcription coactivator 1)
- MYL10 (myosin light chain 10)
- PODNL1 (podocan like 1)
- TBL1Y (transducin beta like 1 Y-linked)
- PPP1R9A (protein phosphatase 1 regulatory subunit 9A)
- WNT16 (Wnt family member 16)
- ICA1 (islet cell autoantigen 1)
- SLC7A8 (solute carrier family 7 member 8)
- MC2R (melanocortin 2 receptor)
- PRMT2IP (PRMT2 interacting protein)
- CPA2 (carboxypeptidase A2)
- ITGB3 (integrin subunit beta 3)
- SLC39A9 (solute carrier family 39 member 9)
- TMOD1 (tropomodulin 1)
- LRP4 (LDL receptor related protein 4)
- SLC35E2A (solute carrier family 35 member E2A (pseudogene))
- HOXC4 (homeobox C4)
- TAS2R1 (taste 2 receptor member 1)
- ST3GAL4 (ST3 beta-galactoside alpha-2,3-sialyltransferase 4)
- GABRB2 (gamma-aminobutyric acid type A receptor subunit beta2)
- INKA2 (inka box actin regulator 2)
- CYTH4 (cytohesin 4)
- NDUFB7 (NADH:ubiquinone oxidoreductase subunit B7)
- ADGRL1 (adhesion G protein-coupled receptor L1)
- ZDHHC17 (zDHHC palmitoyltransferase 17)
- DMXL2 (Dmx like 2)
- PPP2R5B (protein phosphatase 2 regulatory subunit B'beta)
- GPRIN2 (G protein regulated inducer of neurite outgrowth 2)
- TOR4A (torsin family 4 member A)
- TNFRSF10C (TNF receptor superfamily member 10c)
- MYOZ3 (myozenin 3)
- ITM2C (integral membrane protein 2C)
- TP63 (tumor protein p63)
- NUP88 (nucleoporin 88)
- HPGD (15-hydroxyprostaglandin dehydrogenase)
- ELAVL2 (ELAV like RNA binding protein 2)
- CRHR2 (corticotropin releasing hormone receptor 2)
- TG (thyroglobulin)
- DOCK6 (dedicator of cytokinesis 6)
- MTHFR (methylenetetrahydrofolate reductase)
- SSPN (sarcospan)
- LRRTM2 (leucine rich repeat transmembrane neuronal 2)
- AKT2 (AKT serine/threonine kinase 2)
- ARHGEF28 (Rho guanine nucleotide exchange factor 28)
- ANGPT4 (angiopoietin 4)
- RNF39 (ring finger protein 39)
- DYNC1LI2 (dynein cytoplasmic 1 light intermediate chain 2)
- S100A8 (S100 calcium binding protein A8)
- ITGB4 (integrin subunit beta 4)
- OR2F1 (olfactory receptor family 2 subfamily F member 1)
- ZNF749 (zinc finger protein 749)
- ING2 (inhibitor of growth family member 2)

Decreased expression (100):
ALG12, AMT, ANKRD28, APLP1, ARHGAP45, ARHGEF26, ARRB2, ATP6V0A4, C10orf95, C1orf21, CBX8, CCDC69, CD83, CDK20, CEL, CHST10, CLBA1, CRMP1, CTAGE1, CYP26A1, DAGLA, DNAJC3, DNMT3A, DVL1, EN2,
ERN2, ETV6, FARP2, FLJ21369, FMOD, GADD45G, GAMT, GATA4, GINS4, GPRC5D, GUSBP3, H4C6, HDAC11, HIVEP3, IL11RA, ITGA3, ITIH2, KCNF1, KCNK10, KCNS1, KCTD7, KLHL25, KRT13, KRT83, LINC00597,
LRP2, LSM14B, LTBP2, MFAP2, NME5, NOL12, NPY6RP, NRSN2, OPRPN, PHEX, PIK3R2, PLEKHO2, POMT2, PORCN, PPP2R3B, PRAMEF11, RAB11FIP5, RAB3D, RAC3, RALGPS2, RNF125, RPAP1, RUSC2, SCAI, SDC3,
SERPINB5, SERPINI1, SGK2, SLC38A12, SLC7A9, SLC9A1, SLN, SMR3A, SNTA1, SOX12, TBX3, TCTA, TIMM10B, TNRC6B, TOM1, TRIM21, TUBA3C, UBQLN4, UPK2, USB1, ZDHHC11, ZNF10, ZNF205, ZNF652, ZNF747
